CPC001 VCAP 24H-tyrphostin ag 1478-10.0
Homo sapiens, Enrichr library LINCS L1000 Chem Pert

Set type: genes differentially expressed after treatment with a drug or compound
Resource: https://clue.io/

Up-regulated or higher (46):
ADH5, ALDH3A2, ATAD2, BLNK, BLOC1S1, BUB1, C2CD5, C5, CBLL1, CCL25, CLPP, COLGALT2, CYP2W1, DAG1, DCAF10, DHRS2, EPN2, GDI2, GNG5, GRID2, HESX1, HSD17B11, KLHDC2, KLHL21, MAIP1,
MNAT1, MPC2, NKAPD1, NOL3, NOSIP, PDLIM1, POLD4, PRKAG2, PSMC6, RBM15B, RETREG2, RFPL2, RRP8, SLC22A1, SNCA, SOD2, SPINK2, SRC, SRGN, STXBP2, ZYX

Down-regulated or lower (8):
ITGB4 LHCGR CTNNAL1 AHCYL2 ID3 CD8B SPDL1 NUDT21
